Organism: Homo sapiens
Source: Enrichr library LINCS L1000 Chem Pert
Set type: genes differentially expressed after treatment with a drug or compound
Resource: https://clue.io/

Up-regulated or higher (45):
- AGR2 (anterior gradient 2, protein disulphide isomerase family member)
- ATP9A (ATPase phospholipid transporting 9A)
- BEX3 (brain expressed X-linked 3)
- CCDC92 (coiled-coil domain containing 92)
- CCN2 (cellular communication network factor 2)
- CD36 (CD36 molecule (CD36 blood group))
- CD52 (CD52 molecule)
- CD55 (CD55 molecule (Cromer blood group))
- COL3A1 (collagen type III alpha 1 chain)
- CXCL12 (C-X-C motif chemokine ligand 12)
- CYB561 (cytochrome b561)
- DCN (decorin)
- DKK3 (dickkopf Wnt signaling pathway inhibitor 3)
- DNAJC12 (DnaJ heat shock protein family (Hsp40) member C12)
- DYNLT3 (dynein light chain Tctex-type 3)
- EHD3 (EH domain containing 3)
- EPB41L3 (erythrocyte membrane protein band 4.1 like 3)
- FEZ2 (fasciculation and elongation protein zeta 2)
- FHL1 (four and a half LIM domains 1)
- GREM1 (gremlin 1, DAN family BMP antagonist)
- H2AC6 (H2A clustered histone 6)
- HES1 (hes family bHLH transcription factor 1)
- HSPA2 (heat shock protein family A (Hsp70) member 2)
- INHBA (inhibin subunit beta A)
- IRS2 (insulin receptor substrate 2)
- LINC00342 (long independently transcribed non-coding RNA 342)
- LXN (latexin)
- MAP7 (microtubule associated protein 7)
- MARCKS (myristoylated alanine rich protein kinase C substrate)
- NET1 (neuroepithelial cell transforming 1)
- PAN2 (poly(A) specific ribonuclease subunit PAN2)
- PRSS23 (serine protease 23)
- RARRES1 (retinoic acid receptor responder 1)
- SH3BP4 (SH3 domain binding protein 4)
- SLC2A10 (solute carrier family 2 member 10)
- SLC38A2 (solute carrier family 38 member 2)
- STON1 (stonin 1)
- SULF1 (sulfatase 1)
- TCIM (transcriptional and immune response regulator)
- THBS1 (thrombospondin 1)
- TUBA1A (tubulin alpha 1a)
- VEGFC (vascular endothelial growth factor C)
- WDTC1 (WD and tetratricopeptide repeats 1)
- YPEL5 (yippee like 5)
- ZNF586 (zinc finger protein 586)

Down-regulated or lower (29):
CX3CR1, LTF, GPX3, TMEM123, AGT, UCP2, NRIP1, MYBPC1, AKR1B10, CALML4, TNFSF10, DBI, TNFAIP8, SETBP1, CTSH, HERC5, MATN2, PDZK1, KIF5C, PLOD2, SCD, PDE8B, AK4, BNIP3, TFRC,
NTRK2, NAMPT, KRT15, YTHDF1

Gene list: LJP008 PC3 24H-GSK-1059615-0.12
